Set: CRCGN009_HEPG2_24H:N12
Species: Homo sapiens
Database: Harmonizome dataset Carcinogenome Chemical Perturbation Carcinogenicity Signatures
Description: o-nitrotoluene 1.26 um perturbation at 24 h in HEPG2 (Carcinogenome)
Set type: small molecule perturbation
Association: gene-small molecule perturbation associations by differential expression of gene following small molecule perturbation
Measurement: gene expression by L1000 assay

Increased expression (30):
LCN2 GPER1 NOTCH1 SMARCD2 BACE2 INPP4B ANO1 UBQLN2 RPL39L RPP38 ABCC5 SATB1 CBR3 SQOR C2CD2 CCL2 RAB11FIP1 KCNK1 IKZF1 PIP4K2B CLPX PRR15L TIAM1 ZNF589 SPG21
MLPH ICMT PLP1 MXRA8 GPR137B

Decreased expression (40):
ZNF586, UGDH, TRIB3, IARS2, DSG2, TLR4, GNA11, HMGCS1, GDF15, ZMIZ1, HMG20B, SNX11, CCNB2, NGRN, ZNF551, TES, IDH1, ZNF222, SLC7A5, ZNF587B, SOAT2, ERBB2, ZNF134, ANXA13, ZNF223,
ZNF324B, PPP1R14D, STX4, ZSCAN5A, OPA3, ZNF227, ANKRD40, NSDHL, GAREM1, SMPD3, ZNF8, TLE6, TMLHE, ASB7, PALM
